Dihydroartemisinin_NCI-H596
Homo sapiens, Harmonizome dataset Tahoe Therapeutics Tahoe 100M Perturbation Atlas

Dihydroartemisinin perturbation in NCI-H596 cell line (Tahoe Therapeutics)

Set type: drug perturbation
Association: gene-drug perturbation associations by differential expression of gene following drug perturbation
Measurement: gene expression by RNA-seq

Increased expression (42):
HSP90B1, LDHA, EEF2, HSPA5, CANX, PTK2, ANXA2, HSP90AB1, RTN4, NUP58, MCL1, UBC, RPS3, PABPC1, BIRC6, RPL11, RPL23, PGK1, ACTN4, SETD5, TPT1, PTMA, NFAT5, RORA, HSP90AA1,
ANKRD17, VCL, P4HA1, VIM, ROBO1, SLC2A3, FN1, ZBTB20, JMJD1C, TRIO, OGA, CDH13, FNDC3A, PDE10A, IGFBP3, GPC6, DST

Decreased expression (26):
- IGF2 (insulin like growth factor 2)
- GBE1 (1,4-alpha-glucan branching enzyme 1)
- CD55 (CD55 molecule (Cromer blood group))
- PDE4D (phosphodiesterase 4D)
- PITPNC1 (phosphatidylinositol transfer protein cytoplasmic 1)
- ROBO2 (roundabout guidance receptor 2)
- EFNA5 (ephrin A5)
- PRKCA (protein kinase C alpha)
- SEMA3A (semaphorin 3A)
- FNDC3B (fibronectin type III domain containing 3B)
- EGFR (epidermal growth factor receptor)
- MAML2 (mastermind like transcriptional coactivator 2)
- PSD3 (pleckstrin and Sec7 domain containing 3)
- SMYD3 (SET and MYND domain containing 3)
- RBPJ (recombination signal binding protein for immunoglobulin kappa J region)
- GNPDA1 (glucosamine-6-phosphate deaminase 1)
- ERO1A (endoplasmic reticulum oxidoreductase 1 alpha)
- PTPRM (protein tyrosine phosphatase receptor type M)
- NKD1 (NKD inhibitor of Wnt signaling pathway 1)
- DPP10 (dipeptidyl peptidase like 10)
- ASPH (aspartate beta-hydroxylase)
- IMMP2L (inner mitochondrial membrane peptidase subunit 2)
- ATXN1 (ataxin 1)
- GAPDH (glyceraldehyde-3-phosphate dehydrogenase)
- NAMPT (nicotinamide phosphoribosyltransferase)
- MYO1E (myosin IE)
